Gene list: Perturb_10052_KD_RPS19_SRP013565
Species: Homo sapiens
Database: Harmonizome dataset PerturbAtlas Signatures of Differentially Expressed Genes for Gene Perturbations
Description: KD perturbation targeting RPS19 in K562 cell line (Study accession: SRP013565) (PerturbAtlas)
Set type: gene perturbation
Association: gene-gene perturbation associations by differential expression of gene A following perturbation of gene B
Measurement: gene expression by RNA-seq

Increased expression (100):
- INTS11 (integrator complex subunit 11)
- PLLP (plasmolipin)
- NOXO1 (NADPH oxidase organizer 1)
- LAMA5 (laminin subunit alpha 5)
- TYW1 (tRNA-yW synthesizing protein 1 homolog)
- GDF9 (growth differentiation factor 9)
- ZNFX1 (zinc finger NFX1-type containing 1)
- P2RY11 (purinergic receptor P2Y11)
- SAMD11 (sterile alpha motif domain containing 11)
- C9orf43 (chromosome 9 open reading frame 43)
- NKIRAS2 (NFKB inhibitor interacting Ras like 2)
- TATDN1 (TatD DNase domain containing 1)
- B3GNT4 (UDP-GlcNAc:betaGal beta-1,3-N-acetylglucosaminyltransferase 4)
- SELENOP (selenoprotein P)
- C1orf122 (chromosome 1 open reading frame 122)
- DNAAF3 (dynein axonemal assembly factor 3)
- ZACN (zinc activated ion channel)
- ABRAXAS1 (abraxas 1, BRCA1 A complex subunit)
- PEX14 (peroxisomal biogenesis factor 14)
- GPR137 (G protein-coupled receptor 137)
- CENPN (centromere protein N)
- PI4KA (phosphatidylinositol 4-kinase alpha)
- MROH1 (maestro heat like repeat family member 1)
- PRPF40B (pre-mRNA processing factor 40B)
- TECPR1 (tectonin beta-propeller repeat containing 1)
- ATP6V1G2 (ATPase H+ transporting V1 subunit G2)
- CFL1 (cofilin 1)
- PMPCB (peptidase, mitochondrial processing subunit beta)
- CNNM2 (cyclin and CBS domain divalent metal cation transport mediator 2)
- MARS1 (methionyl-tRNA synthetase 1)
- B3GAT2 (beta-1,3-glucuronyltransferase 2)
- GPANK1 (G-patch domain and ankyrin repeats 1)
- APC2 (APC regulator of Wnt signaling pathway 2)
- DAP3 (death associated protein 3)
- IMPDH2 (inosine monophosphate dehydrogenase 2)
- STAB1 (stabilin 1)
- SNX22 (sorting nexin 22)
- HCRT (hypocretin neuropeptide precursor)
- CACNA1A (calcium voltage-gated channel subunit alpha1 A)
- SYVN1 (synoviolin 1)
- MUTYH (mutY DNA glycosylase)
- EPHA1 (EPH receptor A1)
- ZNF593OS (ZNF593 opposite strand)
- PMS1 (PMS1 homolog 1, mismatch repair system component)
- JMJD8 (jumonji domain containing 8)
- ATP8B4 (ATPase phospholipid transporting 8B4 (putative))
- ARL10 (ARF like GTPase 10)
- PP2D1 (protein phosphatase 2C like domain containing 1)
- ZNF232 (zinc finger protein 232)
- PRPF31 (pre-mRNA processing factor 31)
- CCDC18 (coiled-coil domain containing 18)
- PAQR3 (progestin and adipoQ receptor family member 3)
- NOL7 (nucleolar protein 7)
- PSMG4 (proteasome assembly chaperone 4)
- CFAP410 (cilia and flagella associated protein 410)
- ARHGEF38 (Rho guanine nucleotide exchange factor 38)
- CCDC78 (coiled-coil domain containing 78)
- CMTM7 (CKLF like MARVEL transmembrane domain containing 7)
- TSNAXIP1 (translin associated factor X interacting protein 1)
- SLC46A1 (solute carrier family 46 member 1)
- TMEM97 (transmembrane protein 97)
- SPATA9 (spermatogenesis associated 9)
- ASB6 (ankyrin repeat and SOCS box containing 6)
- FBXL6 (F-box and leucine rich repeat protein 6)
- PLEKHJ1 (pleckstrin homology domain containing J1)
- CNTD1 (cyclin N-terminal domain containing 1)
- LRRC47 (leucine rich repeat containing 47)
- GPS1 (G protein pathway suppressor 1)
- SSB (small RNA binding exonuclease protection factor La)
- ACAP3 (ArfGAP with coiled-coil, ankyrin repeat and PH domains 3)
- SS18L2 (SS18 like 2)
- TSC2 (TSC complex subunit 2)
- PTOV1 (PTOV1 extended AT-hook containing adaptor protein)
- OBSL1 (obscurin like cytoskeletal adaptor 1)
- SPSB3 (splA/ryanodine receptor domain and SOCS box containing 3)
- DDR2 (discoidin domain receptor tyrosine kinase 2)
- BMP6 (bone morphogenetic protein 6)
- DNAJC24 (DnaJ heat shock protein family (Hsp40) member C24)
- PITPNA (phosphatidylinositol transfer protein alpha)
- CATSPERH (catsper channel auxiliary subunit eta)
- C15orf40 (chromosome 15 open reading frame 40)
- MRNIP (MRN complex interacting protein)
- ENDOG (endonuclease G)
- PTCD1 (pentatricopeptide repeat domain 1)
- NPC1 (NPC intracellular cholesterol transporter 1)
- SLC5A6 (solute carrier family 5 member 6)
- ZCWPW2 (zinc finger CW-type and PWWP domain containing 2)
- MYO15B (myosin XVB)
- RUVBL1 (RuvB like AAA ATPase 1)
- TICRR (TOPBP1 interacting checkpoint and replication regulator)
- ODAD3 (outer dynein arm docking complex subunit 3)
- NPRL3 (NPR3 like, GATOR1 complex subunit)
- THAP6 (THAP domain containing 6)
- FAM161B (FAM161 centrosomal protein B)
- LRRC24 (leucine rich repeat containing 24)
- ZSCAN22 (zinc finger and SCAN domain containing 22)
- B3GALNT2 (beta-1,3-N-acetylgalactosaminyltransferase 2)
- ZNF891 (zinc finger protein 891)
- PCBP2 (poly(rC) binding protein 2)
- PIGB (phosphatidylinositol glycan anchor biosynthesis class B)

Decreased expression (100):
ERI2, VTI1B, UBXN11, NEB, SPC24, CIBAR1, TRIM52, ASH2L, SLC16A4, ZNF394, MARCHF1, COX20, HMGA1, BRD7, ANKRD61, RAPSN, MRPS18C, RASA1, ATXN3L, HSP90AA1, RDH13, NR2C2, SIGLEC10, RRP7A, PSMD5,
TAF9B, LAPTM5, CALR, NAPSA, TRAPPC4, ZNF710, C1orf226, RGMA, KRT18, FKRP, SLC4A4, SPAST, ACTR3C, HIF1A, CDCP1, RPL13A, ATG10, OR51B6, GNB3, ACTMAP, LRRC41, MAP3K12, CTSB, PPP4R3A, CERT1,
SLC6A2, FAM184B, SAMD4A, LOC100506374, TSSK3, MCM3AP, H4C9, C10orf95, HCN3, H1-2, UQCC3, PRICKLE3, ATXN2, TMC5, LRRC75A, OR52D1, CREB1, CSKMT, KCNIP4, MTFR1L, PNCK, RPS25, DCPS, MROH5, ETFBKMT,
FAM153A, EFCAB13, IQSEC1, OR51I2, PANK2, TFIP11, TKFC, POLG, SMARCB1, ARMC6, SIL1, RPS24, LRRC57, ITGA5, WIPF1, ANP32B, ALOX12, RACK1, PHKG2, NRIP2, HMGB2, FBXL2, PALLD, CENATAC, TNRC6C
